# Mouse muscle 70 days vs 720 days GDS4904 aging:85

Organism: Mus musculus
Source: Enrichr library Aging Perturbations from GEO
Set type: genes differentially expressed between older and younger samples
Resource: http://www.ncbi.nlm.nih.gov/geo/

Up-regulated or higher (339):
Ifi27, Ttc9, Nckap5, Retreg1, Ndrg4, Sqstm1, 5730419F03Rik, C79240, Hpgd, Capg, Camk2b, Psat1, Ntaq1, Trf, Myom3, Hspa1b, Skap2, Agpat2, Sult2a8, Casq2, Arrdc3, Gm2897, Rras, H2-Q7, Cfap36,
Pik3ip1, Ctnnbl1, Hectd2os, Rrm2, Micu2, Fah, Tnfrsf12a, Clec7a, 4930509E16Rik, Snhg16, Rrad, Mpzl3, 2810032G03Rik, Ccdc136, Apoe, Ighm, Ltc4s, Socs3, Myh3, Dnajb6, Alb, Gpx3, Tent5c, Eda2r, Pdk4,
Dcpp2, Hbb-b1, Tmem140, Gsta1, S100a8, Igh-VJ558, 8030494B02RIK, Atf3, LOC100040645, Scd1, LOC100503214, Atp1b4, Adprhl1, Mthfd2, 1700091H14Rik, Cpne2, Ces2c, Fer, Aldh1a2, Gm20747, Cdh4, Pou4f1, Tlcd5, Gm8267, Dkk3,
Lrrcc1, Scn2a, Zwint, Tnfrsf23, Nlrc5, Smtnl1, 5730409N24Rik, Gnal, Hspb7, Ccdc162, Rcan1, Ankrd1, Ctss, Ces1f, Itgb2, 6230400D17Rik, Tmem37, 2410006H16Rik, Cyp4f39, Gm10330, Gbp10, Aldh9a1, Gm11847, Fez1, Anxa4,
Stab2, Zfp697, Astx5, Gadd45a, Gm5643, Atosa, Amy1, Abra, Ccndbp1, Arxes1, 1700049E17Rik2, Gbp6, Exoc3l4, Chrna1, Mybph, Isg20, D630024D03Rik, Ctsz, Cyfip2, Srsf5, Pdlim3, Cyp1a1, Zfand4, Hmgn2-ps1, Fos,
Snca, Rbp4, H2-Aa, Cry2, Prps1, Itpr1, Arhgap44, Cox18, Cidec, Mib1, Cxcl10, 2700079J08Rik, Gpm6a, Tmem53, Cth, Fggy, Tmem181c-ps, Pck1, Fabp5, Hspa1a, Orly, Mt2, Dnaja4, Dusp4, Lgmn,
Atl1, Tnni1, Speer4a2, Serpina3n, Lmod2, Csrp3, Supt3, Dmxl2, Mss51, Asns, Hspb1, Gstm2, Rab11fip5, Sncg, 2310001H17Rik, Trarg1, Cd68, D17H6S56E-5, LOC100045796, Dhtkd1, Asb15, Snx7, Mcm6, Serpinb1a, Mgst2,
Gm3373, Nabp1, Tmsb15l, Lgals3, 3930401B19Rik, Fam174b, Rnpc3, 4930570G19Rik, Angptl4, Spint2, Slc23a3, Ampd3, Hba-a1, Gas5, Hprt1, Rab13, Krt18, Lcn2, Maob, Tmem45b, Fbxo32, Igkj1, Lmcd1, Runx1, Postn,
Gm14022, Syt9, Cidea, Arxes2, Gm13238, 9830004L10Rik, Mmp12, Slf1, Pde8a, Hook1, Casp4, Llph, Zfp52, Chia1, Sdf2l1, Serpine1, Mctp1, Abhd6, Pln, Lrrc2, Csprs, Myl12a, Gm13889, Psg28, Mustn1,
Gm15085, Myo5a, Spg21, Myc, Nol3, 2310030G06Rik, Rpl3, Ces1d, Rasd2, Clec4d, Chchd6, Dnase1, Gpat3, Wnk3, Pacrg, GM3601, Prkar2b, Tmem71, AB124611, Vegfd, Zfp932, Pkp2, Ankrd2, Zfp593os, Hmgb2, Ccl6,
Prl2c2, Musk, Depp1, Vac14, Manf, Rab20, Apol11b, Fasn, Ppp1r1a, Jchain, Ablim1, Igkv8-30, Otud1, Ahnak2, Plekhb1, Ubxn8, Egf, BC001981, Cilp, Tnnt2, Myog, Aldh1a7, Acp5, Pgap2, Agrp,
A330023F24Rik, Asl, Ccdc122, Rictor, Ppbp, Gabarapl1, Hsd11b1, Ctxn3, Orm1, Ucp3, Htatip2, Cuzd1, Gca, Zfp600, Col7a1, Lrmda, Mvp, Nmrk2, Lyz2, Spp1, Armh4, Ftsj3, Slc25a1, Chac1, Rhpn2,
Mpeg1, E430024C06RIK, Alas2, Fam241b, Tyrobp, Amy2a4, Ppp1r14bl, Mbp, Ube2c, Inmt, 4933438K21Rik, Lilrb4a, Stk26, Gm10482, Neat1, Egr1, H2-Q10, Prkcz, Xirp1, H2-Eb1, Fcgr3, Tnip2, Pisd-ps3, 4833417J20Rik, Pisd-ps1,
Ccn1, Krt8, Sln, Sult1e1, Tecrl, H2ac23, H2-Ab1, Akr1b8, Mamdc2, Timp1, Tekt1, A130040M12Rik, Kcnab1

Down-regulated or lower (261):
1110002E22Rik, 1110059G02Rik, 1700001O22Rik, 2210419D22Rik, 2310015K22Rik, 2810019C22Rik, 3300002P13Rik, 5730414N17Rik, 5830408B19Rik, 6430571L13Rik, 6720407P12Rik, A030001D16Rik, A130064L14RIK, A930018M24Rik, Abi3bp, Ablim3, Actc1, Adamts15, Adamts2, Adamts3, Adgrl1, Adgrl2, AI317395, AI464131, Amd1,
Angptl7, Antxr1, Apbb2, Aplnr, Aqp1, Aqp4, Ar, Arhgap20, Arhgap10, Asb17, Atg9a, Auts2, AW493563, B230337E12Rik, Bace1, Barx2, BC030308, BC062258, BE949265, Bivm, C1qtnf9, C230098O21Rik, Ca14, Calcr, Calml4,
Cav3, Cbx6, Cc2d2a, Ccdc3, Cd248, Cdh11, Cdkn1b, Cdkn2b, Chad, Chodl, Chtf8, Cilp2, Cish, Cited4, Cldn25, Clec2d, Clec3b, Col11a1, Col11a2, Col1a1, Col1a2, Col22a1, Col3a1, Col4a1, Col4a2,
Col6a1, Col6a2, Col8a2, Comp, Cpxm2, Crybg3, Cxxc5, Dagla, Ddit4, Deaf1, Dhcr7, Dlat, Dnmt3a, Dusp10, Dusp23, Dusp7, Dyrk2, E030016H06Rik, E130308A19Rik, Ecrg4, Efhd1, Egfl6, F2rl3, Fam78a, Fat4,
Fbln1, Fgl2, Fibin, Fmod, Fndc5, Frat2, Frzb, Gbp7, Gdf1, Gdf10, Glb1l2, Gm10643, Gm8203, Golm2, Gpsm2, Grem2, H3c14, H3c15, Hacd1, Homer1, Igf1, Igfbp6, Irf5, Irs1, Itgbl1,
Itm2a, Jarid2, Kbtbd13, Kcna5, Kcng4, Kdelr3, Kdm6b, Kera, Klhdc3, Klhl23, Lbx1, Lingo3, Lmnb1, Lmo4, Lrp6, Lrrc38, Ltbr, Lynx1, Macir, Mafb, Map3k5, Matn4, Max, Mcf2l, Mdga1,
Metrn, Mettl21e, Mfap4, Mfsd6, Mkx, Mlf1, Mpst, Mrln, Mrtfa, Msrb1, Mup7, Mylk2, Nr1d1, Nr4a1, Nrep, Nufip2, Olfml3, Omd, Otog, P3h3, Pabpc1, Pakap, Pamr1, Pcbp4, Pcolce2,
Pdgfa, Pdgfb, Pdgfrb, Pdgfrl, Pi16, Pigt, Pip5k1a, Pitpna, Pitpnc1, Pkdcc, Plin3, Pon1, Prg4, Prkcd, Prkg1, Ptgis, Ptprf, Ptx3, Ptx4, Pwwp3b, Pxdn, Rab5c, Ramp1, Rasgrp3, Rasl11b,
Rbm38, Reck, Rftn1, Rgma, Rhob, Rian, Rin3, Zfp36, Scara3, Sec14l5, Serpinf1, Serpinh1, Setd5, Sfrp2, Sfrp4, Sh3bp5, Six2, Slc16a3, Slc26a6, Slc38a4, Slc40a1, Slc41a3, Slc9a2, Smco4, Smox,
Smtnl2, Sobp, Sparc, Spns2, Spry1, Stard8, Sytl2, Tbx21, Tfrc, Thbs2, Thra, Thy1, Tie1, Tinag, Tirap, Tmc7, Tmem184b, Tnfrsf21, Tnmd, Triobp, Ubiad1, Ubtd2, Uts2r, Vapb, Vasn,
Vasp, Vit, Wif1, Wnt5a, Zbed6, Zdbf2, Zfhx4, Zfp146, Zfp362, Zfp467, Zfta

Study: GDS4904
